Set: CPC014 VCAP 6H-ei-195-10.0
Species: Homo sapiens
Database: Enrichr library LINCS L1000 Chem Pert
Set type: genes differentially expressed after treatment with a drug or compound
Resource: https://clue.io/

Up-regulated or higher (32):
ACAA2, ACHE, AHCYL2, ANKRA2, APMAP, BMP3, C1QA, C1QB, CACNA1D, CDK10, CDT1, CLEC11A, CNDP2, COL4A3, CXCR4, EBF2, ECEL1, EDEM3, EPS8L1, EXO5, FNBP1, HBS1L, HLA-DRA, ITCH, MAPKAPK5,
MOG, NRF1, P2RY13, PGRMC1, SKIC2, STUM, WSB1

Down-regulated or lower (22):
- DFFB (DNA fragmentation factor subunit beta)
- CREB3L1 (cAMP responsive element binding protein 3 like 1)
- IL1B (interleukin 1 beta)
- DMP1 (dentin matrix acidic phosphoprotein 1)
- GFI1 (growth factor independent 1 transcriptional repressor)
- WASHC4 (WASH complex subunit 4)
- INTS3 (integrator complex subunit 3)
- RPA1 (replication protein A1)
- CRY2 (cryptochrome circadian regulator 2)
- TDRD3 (tudor domain containing 3)
- AGXT (alanine--glyoxylate aminotransferase)
- UTP25 (UTP25 small subunit processome component)
- HILPDA (hypoxia inducible lipid droplet associated)
- TRIB1 (tribbles pseudokinase 1)
- ASPHD1 (aspartate beta-hydroxylase domain containing 1)
- AVIL (advillin)
- GRM4 (glutamate metabotropic receptor 4)
- KPLCE (KPRP N-terminal and LCE C-terminal like protein)
- GAR1 (GAR1 ribonucleoprotein)
- COG7 (component of oligomeric golgi complex 7)
- CRTAP (cartilage associated protein)
- CCNH (cyclin H)
